Organism: Homo sapiens
Source: Harmonizome dataset LINCS L1000 CMAP Signatures of Differentially Expressed Genes for Small Molecules
Set type: small molecule perturbation
Association: gene-small molecule associations by differential expression of gene following small molecule perturbation
Measurement: gene expression by L1000 assay

Increased expression (84):
1060P11.3 AHNAK2 ANXA3 AQP1 ARG1 ARL4C BEX1 BMP4 C1R CCL2 CEBPD CHRDL1 CLU CTSC CXADR CXCL1 CXCL5 CXCL6 CXCL8 DDX60 DUSP5 FAM107A FHL1 GBP1 GPM6B
GPX3 HERC5 HERC6 HLA-F HPGD HSPA4L HTATIP2 ICAM1 IFI27 IFI35 IFI44 IFI44L IFI6 IFIH1 IFIT1 IFIT3 IFITM1 IKBKB INSM1 IRF7 ISG15 KAZN L1CAM LTF MAN1C1
MAP3K5 MAP7 MX1 NEFH NMI OAS1 OAS2 OAS3 PARP12 PCP4 PLP1 PLSCR1 PSMB8 PSMB9 PYCARD QDPR RAB13 RIGI RSAD2 SDC1 SFN SLPI SOD2 SP110 SPON1
SQOR STAT1 TAP1 THEMIS2 TNFSF10 TRIM14 TRIM2 UBE2L6 VNN1

Decreased expression (60):
- NUPR1 (nuclear protein 1, transcriptional regulator)
- HAS2 (hyaluronan synthase 2)
- SEMA3C (semaphorin 3C)
- INPP4B (inositol polyphosphate-4-phosphatase type II B)
- GADD45B (growth arrest and DNA damage inducible beta)
- SMAD7 (SMAD family member 7)
- TM9SF3 (transmembrane 9 superfamily member 3)
- EGR1 (early growth response 1)
- PTN (pleiotrophin)
- PDGFA (platelet derived growth factor subunit A)
- ASNS (asparagine synthetase (glutamine-hydrolyzing))
- CRLF1 (cytokine receptor like factor 1)
- FN1 (fibronectin 1)
- CLIC3 (CLIC family member 3)
- RGS4 (regulator of G protein signaling 4)
- INHBA (inhibin subunit beta A)
- ID3 (inhibitor of DNA binding 3)
- DKK1 (dickkopf Wnt signaling pathway inhibitor 1)
- ADGRG1 (adhesion G protein-coupled receptor G1)
- DHRS2 (dehydrogenase/reductase 2)
- MAGEA3 (MAGE family member A3)
- MARCKS (myristoylated alanine rich protein kinase C substrate)
- PDGFC (platelet derived growth factor C)
- GREB1 (growth regulating estrogen receptor binding 1)
- CEMIP (cell migration inducing hyaluronidase 1)
- GRB10 (growth factor receptor bound protein 10)
- CEACAM5 (CEA cell adhesion molecule 5)
- VCAN (versican)
- CD99 (CD99 molecule (Xg blood group))
- THBS1 (thrombospondin 1)
- ACTA2 (actin alpha 2, smooth muscle)
- SNAI2 (snail family transcriptional repressor 2)
- AUTS2 (activator of transcription and developmental regulator AUTS2)
- CYP1B1 (cytochrome P450 family 1 subfamily B member 1)
- EFEMP1 (EGF-like fibulin extracellular matrix protein 1)
- VEGFA (vascular endothelial growth factor A)
- COL5A2 (collagen type V alpha 2 chain)
- LOX (lysyl oxidase)
- IGF1R (insulin like growth factor 1 receptor)
- PYCR1 (pyrroline-5-carboxylate reductase 1)
- GATA6 (GATA binding protein 6)
- IER3 (immediate early response 3)
- DLK1 (delta like non-canonical Notch ligand 1)
- MAGEA6 (MAGE family member A6)
- HOXC6 (homeobox C6)
- BCAT1 (branched chain amino acid transaminase 1)
- CYTH1 (cytohesin 1)
- SERPINE1 (serpin family E member 1)
- TPM1 (tropomyosin 1)
- ANPEP (alanyl aminopeptidase, membrane)
- POSTN (periostin)
- IGFBP5 (insulin like growth factor binding protein 5)
- COL5A1 (collagen type V alpha 1 chain)
- PPP1R3C (protein phosphatase 1 regulatory subunit 3C)
- WWP1 (WW domain containing E3 ubiquitin protein ligase 1)
- HAPLN1 (hyaluronan and proteoglycan link protein 1)
- EPHB2 (EPH receptor B2)
- PSPH (phosphoserine phosphatase)
- EGF (epidermal growth factor)
- IGFBP3 (insulin like growth factor binding protein 3)

Set: BRD-K19540840_saracatinib_HA1E_24_h_1.11_um
